Gene list: Folic acid_A-172
Species: Homo sapiens
Database: Harmonizome dataset Tahoe Therapeutics Tahoe 100M Perturbation Atlas
Description: Folic acid perturbation in A-172 cell line (Tahoe Therapeutics)
Set type: drug perturbation
Association: gene-drug perturbation associations by differential expression of gene following drug perturbation
Measurement: gene expression by RNA-seq

Increased expression (100):
- SPARC (secreted protein acidic and cysteine rich)
- DCBLD2 (discoidin, CUB and LCCL domain containing 2)
- PLAT (plasminogen activator, tissue type)
- GAPDH (glyceraldehyde-3-phosphate dehydrogenase)
- CD44 (CD44 molecule (IN blood group))
- MT2A (metallothionein 2A)
- SERPINE1 (serpin family E member 1)
- UBC (ubiquitin C)
- TMSB10 (thymosin beta 10)
- B2M (beta-2-microglobulin)
- POTEF (POTE ankyrin domain family member F)
- FNDC3B (fibronectin type III domain containing 3B)
- LOX (lysyl oxidase)
- PODXL (podocalyxin like)
- NHS (NHS actin remodeling regulator)
- WWTR1 (WW domain containing transcription regulator 1)
- AKAP12 (A-kinase anchoring protein 12)
- GLIS3 (GLIS family zinc finger 3)
- VIM (vimentin)
- ITGA2 (integrin subunit alpha 2)
- PKM (pyruvate kinase M1/2)
- ADAM9 (ADAM metallopeptidase domain 9)
- ANXA2 (annexin A2)
- PTPN14 (protein tyrosine phosphatase non-receptor type 14)
- CD99 (CD99 molecule (Xg blood group))
- STC1 (stanniocalcin 1)
- TFPI (tissue factor pathway inhibitor)
- MCL1 (MCL1 apoptosis regulator, BCL2 family member)
- ATP13A3 (ATPase 13A3)
- UAP1 (UDP-N-acetylglucosamine pyrophosphorylase 1)
- MB21D2 (Mab-21 domain containing 2)
- PALM2AKAP2 (PALM2 and AKAP2 fusion)
- DST (dystonin)
- PICALM (phosphatidylinositol binding clathrin assembly protein)
- NEK7 (NIMA related kinase 7)
- PPFIBP1 (PPFIB scaffold protein 1)
- DOCK5 (dedicator of cytokinesis 5)
- PHLDA1 (pleckstrin homology like domain family A member 1)
- APP (amyloid beta precursor protein)
- NOTCH2 (notch receptor 2)
- C1D (C1D nuclear receptor corepressor)
- COL3A1 (collagen type III alpha 1 chain)
- TNIP1 (TNFAIP3 interacting protein 1)
- ZNF148 (zinc finger protein 148)
- VEGFC (vascular endothelial growth factor C)
- PSD3 (pleckstrin and Sec7 domain containing 3)
- RTN4 (reticulon 4)
- TPM3 (tropomyosin 3)
- MYADM (myeloid associated differentiation marker)
- FBN1 (fibrillin 1)
- MKI67 (marker of proliferation Ki-67)
- TOP2A (DNA topoisomerase II alpha)
- PLOD2 (procollagen-lysine,2-oxoglutarate 5-dioxygenase 2)
- MYH9 (myosin heavy chain 9)
- ANLN (anillin, actin binding protein)
- EIF2AK2 (eukaryotic translation initiation factor 2 alpha kinase 2)
- EEF2 (eukaryotic translation elongation factor 2)
- RHOBTB3 (Rho related BTB domain containing 3)
- ENO1 (enolase 1)
- KLF7 (KLF transcription factor 7)
- S100A6 (S100 calcium binding protein A6)
- SRRM2 (serine/arginine repetitive matrix 2)
- TIMP2 (TIMP metallopeptidase inhibitor 2)
- MAP1B (microtubule associated protein 1B)
- MSN (moesin)
- SPTAN1 (spectrin alpha, non-erythrocytic 1)
- RUNX1 (RUNX family transcription factor 1)
- AKT3 (AKT serine/threonine kinase 3)
- SVIL (supervillin)
- RNF145 (ring finger protein 145)
- PFN1 (profilin 1)
- LAMB1 (laminin subunit beta 1)
- SMAD3 (SMAD family member 3)
- ATXN1 (ataxin 1)
- VMP1 (vacuole membrane protein 1)
- SPTBN1 (spectrin beta, non-erythrocytic 1)
- ITPRID2 (ITPR interacting domain containing 2)
- RAI14 (retinoic acid induced 14)
- LHFPL6 (LHFPL tetraspan subfamily member 6)
- ADAM19 (ADAM metallopeptidase domain 19)
- NR3C1 (nuclear receptor subfamily 3 group C member 1)
- VCL (vinculin)
- MYL6 (myosin light chain 6)
- GULP1 (GULP PTB domain containing engulfment adaptor 1)
- PRRC2C (proline rich coiled-coil 2C)
- IQGAP1 (IQ motif containing GTPase activating protein 1)
- LYST (lysosomal trafficking regulator)
- NFE2L1 (NFE2 like bZIP transcription factor 1)
- IL6ST (interleukin 6 cytokine family signal transducer)
- DNMBP (dynamin binding protein)
- BIRC2 (baculoviral IAP repeat containing 2)
- ERBIN (erbb2 interacting protein)
- FLNB (filamin B)
- RRM2 (ribonucleotide reductase regulatory subunit M2)
- HIVEP3 (HIVEP zinc finger 3)
- XPO1 (exportin 1)
- DCAF6 (DDB1 and CUL4 associated factor 6)
- GDI2 (GDP dissociation inhibitor 2)
- IFITM3 (interferon induced transmembrane protein 3)
- EZR (ezrin)

Decreased expression (100):
ABI3BP HSPA5 ADAMTS6 AHNAK RIGI ZC3HAV1 CANX FN1 KCNMA1 SAMD9 COL5A1 SEMA5A MSI2 SLC39A11 ZBTB20 HSP90B1 TRIO BHLHE40 IFIT2 CCND1 ARHGEF10 FSTL1 CAVIN1 CDH13 LMNA
KCNQ5 KDM4B IFIT3 GBE1 TMSB4X EGFR THBS2 SLC5A3 AEBP2 RBMS3 SQSTM1 TTC3 RPS6KA2 SORBS2 IARS1 IL7R RABGEF1 RRBP1 MTHFD1L TPT1 SOD2 DDR2 PRKAG2 ZFP36L1 ADARB1
IFIH1 AGAP1 GFPT1 CD109 TOX ZEB1 INSIG1 LARP1B ITPR1 MDM2 TNS3 TAX1BP1 FLT1 RPS6KC1 MRPS6 NDRG1 OASL BZW1 CAPN2 RPTOR CDC42EP3 ARF1 MMP12 ADAM32 IFI16
GOLGB1 P4HA2 CDK13 ANKRD10 HM13 CMIP ACTG1 SLFN5 HNRNPA2B1 IRF2BP2 SEC24D MAML2 LMAN1 MX2 DENND1A LRRC17 MYOF RND3 CSTF3 EFNA5 DYNC1H1 TENM3 IGFBP3 FGFR1 BIRC6
